# CPC010 HT29 6H-wortmannin-10.0

Organism: Homo sapiens
Source: Enrichr library LINCS L1000 Chem Pert
Set type: genes differentially expressed after treatment with a drug or compound
Resource: https://clue.io/

Up-regulated or higher (44):
- AKR1C2 (aldo-keto reductase family 1 member C2)
- FDFT1 (farnesyl-diphosphate farnesyltransferase 1)
- APBB1 (amyloid beta precursor protein binding family B member 1)
- PSEN2 (presenilin 2)
- CD209 (CD209 molecule)
- SPAG7 (sperm associated antigen 7)
- EPCAM (epithelial cell adhesion molecule)
- CLEC4A (C-type lectin domain family 4 member A)
- CHKB (choline kinase beta)
- FADS2 (fatty acid desaturase 2)
- DNMT3L (DNA methyltransferase 3 like)
- LOXL1 (lysyl oxidase like 1)
- SMC1A (structural maintenance of chromosomes 1A)
- CGA (glycoprotein hormones, alpha polypeptide)
- GNAI2 (G protein subunit alpha i2)
- ADCYAP1 (adenylate cyclase activating polypeptide 1)
- CACNG5 (calcium voltage-gated channel auxiliary subunit gamma 5)
- VAV3 (vav guanine nucleotide exchange factor 3)
- CDHR1 (cadherin related family member 1)
- RAC2 (Rac family small GTPase 2)
- DPYD (dihydropyrimidine dehydrogenase)
- CHMP1B (charged multivesicular body protein 1B)
- VWA7 (von Willebrand factor A domain containing 7)
- TLCD3A (TLC domain containing 3A)
- APIP (APAF1 interacting protein)
- DACT1 (dishevelled binding antagonist of beta catenin 1)
- ERLIN1 (ER lipid raft associated 1)
- WIPI1 (WD repeat domain, phosphoinositide interacting 1)
- ADAM11 (ADAM metallopeptidase domain 11)
- CCNA2 (cyclin A2)
- ARFGEF1 (ARF guanine nucleotide exchange factor 1)
- CYREN (cell cycle regulator of NHEJ)
- NTRK2 (neurotrophic receptor tyrosine kinase 2)
- GPER1 (G protein-coupled estrogen receptor 1)
- GNB1 (G protein subunit beta 1)
- MAMLD1 (mastermind like domain containing 1)
- CAPN10 (calpain 10)
- EBP (EBP cholestenol delta-isomerase)
- OXA1L (OXA1L mitochondrial inner membrane insertase)
- TP53BP1 (tumor protein p53 binding protein 1)
- CFH (complement factor H)
- DIAPH1 (diaphanous related formin 1)
- CAPN1 (calpain 1)
- MRPL12 (mitochondrial ribosomal protein L12)

Down-regulated or lower (40):
- ACRV1 (acrosomal vesicle protein 1)
- ACSBG1 (acyl-CoA synthetase bubblegum family member 1)
- ACSL5 (acyl-CoA synthetase long chain family member 5)
- AGFG2 (ArfGAP with FG repeats 2)
- ASB4 (ankyrin repeat and SOCS box containing 4)
- CAPG (capping actin protein, gelsolin like)
- CCDC85C (coiled-coil domain containing 85C)
- CEP85 (centrosomal protein 85)
- CHMP6 (charged multivesicular body protein 6)
- COBLL1 (cordon-bleu WH2 repeat protein like 1)
- DICER1 (dicer 1, ribonuclease III)
- DPP6 (dipeptidyl peptidase like 6)
- DTNB (dystrobrevin beta)
- EED (embryonic ectoderm development)
- FOLH1 (folate hydrolase 1)
- FTCD (formimidoyltransferase cyclodeaminase)
- GABRE (gamma-aminobutyric acid type A receptor subunit epsilon)
- GRIA3 (glutamate ionotropic receptor AMPA type subunit 3)
- GZMK (granzyme K)
- ICAM1 (intercellular adhesion molecule 1)
- IL16 (interleukin 16)
- KAZN (kazrin, periplakin interacting protein)
- KIAA0509
- KNL1 (kinetochore scaffold 1)
- LOC100287483
- LPGAT1 (lysophosphatidylglycerol acyltransferase 1)
- MBNL1 (muscleblind like splicing regulator 1)
- NHLRC2 (NHL repeat containing 2)
- NPC1 (NPC intracellular cholesterol transporter 1)
- OLFM1 (olfactomedin 1)
- PARM1 (prostate androgen-regulated mucin-like protein 1)
- PPP6R1 (protein phosphatase 6 regulatory subunit 1)
- PRPF18 (pre-mRNA processing factor 18)
- PSMG1 (proteasome assembly chaperone 1)
- SH3BP5 (SH3 domain binding protein 5)
- SRPK1 (SRSF protein kinase 1)
- SRPRB (SRP receptor subunit beta)
- TCERG1 (transcription elongation regulator 1)
- TNIP1 (TNFAIP3 interacting protein 1)
- WASHC3 (WASH complex subunit 3)
